BRD-K57080016_selumetinib_MDAMB231_3_h_3.33_um
Homo sapiens, Harmonizome dataset LINCS L1000 CMAP Signatures of Differentially Expressed Genes for Small Molecules

Set type: small molecule perturbation
Association: gene-small molecule associations by differential expression of gene following small molecule perturbation
Measurement: gene expression by L1000 assay

Increased expression (38):
1060P11.3 ABCC4 ADA AKR1C2 BAMBI CDH3 CDKN1B CRABP2 CYP4B1 DEPP1 DHCR24 DHRS3 DOK5 EFEMP1 EMP2 FGFR3 GBP2 GPNMB GRAMD2B H1-2 HAPLN1 HOPX HOXA5 HOXC6 ID3
ISG15 KRT13 LAPTM4B LTBP2 NR3C1 PBX1 PFN2 PPP1R13B SKAP2 SQLE STOM TLE4 TPBG

Decreased expression (71):
CCN2 SPRY2 SERPINF1 SATB2 AZGP1 SNAP25 SPP1 CXCL8 EGR1 SFRP1 PIP MME SVIL NAV3 TFF3 HOXA10 SOX9 SLC6A15 KYNU JAG1 PDZK1IP1 ECM1 TMEM158 CD24 ITGA6
TFF1 DUSP4 IER3 CRYBG1 EDNRB PCSK1 FOLR1 CCND1 TUBB2A QPCT MMP7 TM4SF1 NT5E DUSP6 FUT4 ADCY1 CHGB STX1A COG5 TCN1 AGT MFSD12 TCL1A NEFL MMP12
MAP7 OLFM4 PMP22 FOSL1 MYC HMGA2 LEFTY1 PHLDA2 PLAT G0S2 FN1 EGR3 SPARC MUC5B TNC JUN GDF15 TUBB2B SERPINB1 PHLDA1 MAFF
